# MFSD6L

Organism: Homo sapiens
Source: CM4AI KOLF21J CRISPRi Gene Perturbation Atlas, Harmonizome

Up-regulated genes (219):
SIRT2 MROH2A GEMIN4 GJB5 DCT ARL5B RFPL3 HPGDS KLK15 SCGB3A1 MRPS23 DDX53 HHATL ABCA8 ZNF300 NNMT PHF24 RNLS TRAPPC12 FAM9B RPEL1 PBX4 SLC25A21 WDFY3 PHTF1
ATG4B OR52K1 IFITM10 TMPRSS15 OR2A42 CSTL1 TNFRSF19 SDCCAG8 ZNF705D CEACAM16 HES3 THTPA C3orf85 ZNF831 AOC3 PLIN5 LRTM2 KCNV1 IL37 PVRIG CFP FUT6 GJA3 GOLGA8H CCDC68
PRR15L AKR1C8 WFDC1 SCT CCDC170 DCAF12L2 CNR2 CDKN2A WFDC13 CD48 ROBO2 DAO MYL11 CD5 KIAA1217 GBP4 SLC34A2 C10orf53 NOX1 AP1S2 FAM117A TTYH2 NTRK1 ACOT12 PAF1
EPHB3 RPS7 LRRC73 CCL27 TMEM139 OR56B4 SHC4 TPPP2 GPRC5A OR13H1 TRIM74 KLK5 ARHGEF16 C2CD4B OTUD3 ISL2 KCNK4 ADAMTS6 SCG2 CHRD MRAP ANGPTL8 FAM53B PCDHGB5 F2RL2
DMAC1 GSC ADGRA3 AKR1B10 SQOR TAF9B RASSF9 EVI2B PCDHGA9 SPAAR CATSPERZ CPLX1 MMAB MFAP5 IDI2 SRSF4 AGTR1 NEK6 HBG2 HSD17B8 MRPL13 SLC6A18 TMEM41A KCNC2 FZD1
ZBTB3 GLG1 FYB1 CD96 STEEP1 CCDC17 UMPS FGF17 CHRNB3 IP6K3 LLGL1 KIAA1586 APOA2 SRGAP2 LY86 COLEC10 MAGEA3 ARL6IP1 ASB4 DHRS9 IPO5 GYPE ASB15 DDX4 ADTRP
CFAP97D2 ITGBL1 TSPAN16 DRC11 FCN3 PAX4 TRPV5 ACKR2 HHIPL2 CTAGE9 TMEM156 CD8B B3GNT9 UMOD ANO3 CTSE MLN SCN3A DNAH7 SV2B CHRND PLCL1 ARMCX1 MAP4K4 LPO
MYL2 TCN1 MUCL3 PTGER4 AMPD3 PLVAP KRT15 CFAP77 MYF6 TLDC2 RAPSN MYEOV MAP3K20 LRRC66 AKR1C2 PAX9 ERAP2 PTP4A1 SLC10A7 CCDC25 DNAJA1 SLC39A5 SF3B6 CSMD3 PEAR1
GMNC LCMT1 TTC16 LAMB3 SDC3 KCNS1 SGSH ACTL10 EOLA1 ASCL3 H2BC10 ZNF19 SFTPB ATP13A3 TRPM8 SLX1B HRH2 BHLHA9 MSMP
